Organism: Homo sapiens
Source: Enrichr library LINCS L1000 Chem Pert
Set type: genes differentially expressed after treatment with a drug or compound
Resource: https://clue.io/

Up-regulated or higher (128):
ABCG2 ACTG2 ACTN4 ADGRG2 ADH1B ADIRF AHNAK2 AKAP12 ALDOC ANKMY2 AREG ARHGAP29 ATP1B1 BAG2 BZW2 CAV1 CAV2 CCDC69 CCNG2 CD24 CD55 CDKN1A CDKN1C CFD CITED2
CLGN CLIC3 CLU CNN3 COBL COL21A1 CSRP2 CTH CYFIP2 DUSP5 DYNLT3 EDNRB EFNB2 ENPP1 ENPP4 EPHA3 ETV1 F2RL1 FOXG1 FOXO4 G0S2 GATA6 GLRX GNAI2 GREM1
GSTA4 GULP1 HBB HOOK2 ID4 IDS IFI6 IFIT1 IGLL1 IRS1 ITM2A LIPA LTBP1 LXN MAGEB2 MAN1A1 MAN2B1 MAP1B MEF2C MMD MPC2 MVP NELL2 NIBAN1 NIPSNAP1
NME7 NOTCH2 NR2F1 NR4A2 NRIP1 OSR2 P4HA2 PAPSS2 PBXIP1 PCDH9 PEG10 PHLDA1 PIK3C2B PLAAT3 PPARG PPP1R3C PPP3CA PRKAR2B PRSS23 PRSS3 PTN RBP1 RGS2 RHOBTB3 ROBO1
S100P SCGB1A1 SEMA3A SERPINA5 SERPINB9 SGCE SKAP2 SLC19A2 SMAD3 SRPX SST ST6GALNAC5 SYT1 TAC1 TCF7L2 TCTA TFPI TFPI2 TGFBR2 TMEM100 TOX3 TPD52L1 TSPAN13 TUBB2A UCHL1
UCP2 WDTC1 ZNF185

Down-regulated or lower (66):
- ADAM12 (ADAM metallopeptidase domain 12)
- ADI1 (acireductone dioxygenase 1)
- AK4 (adenylate kinase 4)
- ALDH5A1 (aldehyde dehydrogenase 5 family member A1)
- ANP32B (acidic nuclear phosphoprotein 32 family member B)
- AOC1 (amine oxidase copper containing 1)
- ATF1 (activating transcription factor 1)
- BID (BH3 interacting domain death agonist)
- C2CD5 (C2 calcium dependent domain containing 5)
- CKAP2 (cytoskeleton associated protein 2)
- COL4A2 (collagen type IV alpha 2 chain)
- CTSH (cathepsin H)
- DKC1 (dyskerin pseudouridine synthase 1)
- DNAJC9 (DnaJ heat shock protein family (Hsp40) member C9)
- ELANE (elastase, neutrophil expressed)
- ERBB3 (erb-b2 receptor tyrosine kinase 3)
- FAR2 (fatty acyl-CoA reductase 2)
- FTH1 (ferritin heavy chain 1)
- GPNMB (glycoprotein nmb)
- GRWD1 (glutamate rich WD repeat containing 1)
- GSAP (gamma-secretase activating protein)
- H2BC8 (H2B clustered histone 8)
- HOXC6 (homeobox C6)
- HSPD1 (heat shock protein family D (Hsp60) member 1)
- IFITM2 (interferon induced transmembrane protein 2)
- IFITM3 (interferon induced transmembrane protein 3)
- IGFBP7 (insulin like growth factor binding protein 7)
- IGKC (immunoglobulin kappa constant)
- IGKV4-1 (immunoglobulin kappa variable 4-1)
- IRAK1 (interleukin 1 receptor associated kinase 1)
- JADE2 (jade family PHD finger 2)
- KEAP1 (kelch like ECH associated protein 1)
- KRT5 (keratin 5)
- MAFF (MAF bZIP transcription factor F)
- MECOM (MDS1 and EVI1 complex locus)
- MMP9 (matrix metallopeptidase 9)
- NETO2 (neuropilin and tolloid like 2)
- NIP7 (nucleolar pre-rRNA processing protein NIP7)
- NSMAF (neutral sphingomyelinase activation associated factor)
- OBSL1 (obscurin like cytoskeletal adaptor 1)
- PCBD1 (pterin-4 alpha-carbinolamine dehydratase 1)
- PIGB (phosphatidylinositol glycan anchor biosynthesis class B)
- PON2 (paraoxonase 2)
- PROM1 (prominin 1)
- PSMB8 (proteasome 20S subunit beta 8)
- PXDN (peroxidasin)
- RNF130 (ring finger protein 130)
- RPIA (ribose 5-phosphate isomerase A)
- SERPINH1 (serpin family H member 1)
- SLC16A1 (solute carrier family 16 member 1)
- SLC5A3 (solute carrier family 5 member 3)
- SORBS3 (sorbin and SH3 domain containing 3)
- SQOR (sulfide quinone oxidoreductase)
- SUMO3 (small ubiquitin like modifier 3)
- TARBP1 (tRNA guanosine 2 -O-methyltransferase TARBP1)
- TIMELESS (timeless circadian regulator)
- TLCD3A (TLC domain containing 3A)
- TLR4 (toll like receptor 4)
- TMF1 (TATA element modulatory factor 1)
- TNPO1 (transportin 1)
- TOP2A (DNA topoisomerase II alpha)
- TUSC3 (tumor suppressor candidate 3)
- TYMS (thymidylate synthetase)
- UFC1 (ubiquitin-fold modifier conjugating enzyme 1)
- ZFP36L2 (ZFP36 like 2 zinc finger CCCH-type)
- ZMYND11 (zinc finger MYND-type containing 11)

Gene list: LJP008 A375 24H-belinostat-0.37
